# SIGLEC6

Organism: Homo sapiens
Source: Harmonizome dataset LINCS L1000 CMAP CRISPR Knockout Consensus Signatures
Set type: gene perturbation
Association: gene-gene associations by differential expression of gene A following perturbation of gene B
Measurement: gene expression by L1000 assay

sialic acid binding Ig-like lectin 6.  (NCBI Entrez Gene Database, 946)

Increased expression (248):
JCHAIN, KRT1, PLBD1, SFN, RPS4Y1, ANO10, CD40, TYRP1, C1QA, ACP5, TUBA4A, HPGD, IFI44L, KRT14, S100A9, AQP3, GJA1, SRD5A1, CCL20, LYPD3, CXCL10, FGFR1, CALML5, CHEK2, GLOD4,
SLPI, AKR1B10, CXCL13, MOXD1, ALOX5AP, TMEM45A, DEFB1, SPRR1B, RGS1, NXN, DHDDS, LORICRIN, S100A2, DSC1, KRT2, DSG1, PI3, MX1, CSF2RB, CALML3, KRT16, CD69, MCOLN1, TARP, SPINK5,
CHI3L1, DNAJA3, CXCL14, IFI27, SLC25A14, RNASE1, S100A7, TNFSF10, IL7R, PKP1, SIK1, NFATC3, SLAMF7, CTSS, OAS1, KDM5D, AKR1C2, IFI44, TUFT1, S100A8, CARMIL1, ID1, ATF3, USP18, RTN2,
IMPA2, GARS1, IL32, FCER1A, IDE, GIMAP4, STAP2, LY6D, LTF, LSP1, EGR3, SLC26A3, ALOX15B, CTNND1, RNASE6, TSKU, AURKB, P3H2, KLF5, TYMP, PACSIN2, HLA-DQA1, IFIT1, IFIT3, COA3,
MCTP1, FGL2, NOTCH3, CKAP4, CASP1, GPX2, SPRR1A, C1QB, IVNS1ABP, IL2RG, LAGE3, NCF2, CDA, SAMSN1, LST1, FCGR2B, TAX1BP3, CASP10, SOX9, AVPI1, PDZK1IP1, DLGAP4, IFI35, EREG, CXCL11,
KRT17, BTN3A1, ARNT2, EXT1, ZDHHC6, CD52, LCN2, RAB38, ACOT9, TFAP2A, DFFA, LAPTM4B, ALOX5, PTPRC, CLEC7A, KCNJ2, BTG3, DCT, GPM6B, JAG1, NNAT, TADA2A, IFITM1, SRGN, CYBB,
MIPEP, ARG1, PLVAP, CYTIP, GPR183, MZB1, EIF1AY, LAMP3, HCP5, ZNF586, SOWAHC, LGALS3BP, RCAN2, BIN1, LCP1, PLPP3, ADAMDEC1, ORC5, TWIST1, DDX60, GBA1LP, NMT2, CCL4, XAF1, CLC,
FPR3, CRYAB, SMCO4, FAR2, PTP4A1, CYP1B1, EVI2A, PLK2, KLF4, MCM5, PCLO, CST6, CWH43, GPC4, RANBP1, CSGALNACT1, SLAMF8, EFNB2, ITGA8, SIRT3, ISG15, ITGAM, NAMPT, SNU13, ZNF750,
ALDH3B2, BIRC3, LCE2B, ABCG1, SLC12A7, H1-0, SST, CD34, JUNB, OAS2, SDC1, TGFBI, TUBB2A, SEMA3C, DRG1, TENT4A, AKR1C1, CEACAM6, HERC6, TNNC2, ARL4A, KLF9, FKBP11, KRT10, MYBPC1,
CD36, DYNLL1, CLEC4A, KRT5, CYB5R1, LIF, LCP2, ARPC1A, GNA15, VPS72, NBL1, KRT6A, CD1A, SAMM50, CASD1, RFC2, VPS45, NR4A1, CHP2, LY6G6C, IL10RA, IFI6, PDE4A

Decreased expression (250):
BEX1, PROM1, KRT19, PTK2, TFF1, HOXC6, SLC1A1, TFF3, IGFBP5, GAPDH, IGFBP2, MAP7, TMT1A, PEG3, SCD, APOA1, GREB1, GOLGA8A, RGS5, KHDRBS3, XIC, NPY1R, SCGB2A2, ABAT, SLC24A3,
NT5E, ASCL1, SERPINA3, ADCY1, PLOD2, BRD2, DIO1, APOA2, CSAD, SERPINA5, LIPG, MGP, RAMP1, HS3ST1, EHD3, F3, DCPH1, CLEC11A, CLU, SNX1, EFHD1, CDH2, SRPX, ACAT2, SNHG32,
PLSCR4, SERPINA1, WASF1, RARRES1, GUCY2C, FAM169A, PURA, DDIT4, PXDN, ENPP1, EIF2S3, MKNK2, CASP2, HSP90B1, MMP11, PDZK1, SELENOP, VTCN1, CST3, RNF128, MAPT, SGCG, ESR1, SAMD4A, LAMB1,
DTX4, ARHGAP29, PNN, KIF5C, MEG3, SYT1, SWAP70, FAM168A, ZC3HAV1, COL10A1, SALL1, SYNE3, AMDHD2, ASRGL1, RAB29, VCAN, EPCAM, LMO2, ZNF721, OLFM1, BASP1, SPARC, MAMLD1, FNDC3B, MEIS1,
SFRP1, SORL1, CDH3, KRT18, SYNGR3, TJP2, SPINK2, DKFZP586I1420, SMARCA1, GLUL, KCTD3, SERPINA6, ZNF516, OLIG2, TRAF4, SELENOT, RGS13, GLDC, KIF1A, CTR9, AHSG, PRNP, RSRP1, PIPOX, CAMLG,
PLAAT3, GPR17, SLC20A1, MBD2, CAPN6, CD81, MYBL1, PTTG1, JMJD1C, AKAP7, PEX11A, NPM3, PABPC3, NKX2-2, TNC, LAMP5, LONP2, CALD1, CCNG2, TBX3, SYBU, CSPG5, PODXL, PTPRG, ANPEP,
RET, SH3YL1, CDV3, UST, CRIP1, GSTA1, FGF13, BCL6, KANK1, PLAT, PNMA8A, TBL1XR1, LINC00623, VSNL1, GRHPR, FRY, GATA4, ARL6IP5, ZCCHC14, APOB, UNC119B, PITX1, AHNAK, SERPINC1, FLT3,
MFAP5, ST3GAL6, TAOK3, SLC39A6, GAS1, CENPE, FXR1, NLGN4X, CAMK2N1, TAF1D, RPS26, RASSF2, HSP90AA1, ZNF83, SLC30A1, YBX1, HNRNPA1, PCP4, ADAP1, WT1, C3, NRGN, EIF4B, RGS16, ST3GAL1,
NOTCH2NLA, ST6GAL1, NPM1, PHLDA1, GMDS, NR2F2, NR2C1, HSBP1, GOLGA8H, REV3L, UBR5, SNHG14, TRH, ACYP2, POLG2, UQCRB, EXOSC4, PRP4K, NPTXR, BCHE, APOH, UPF3A, PLAAT1, SLC6A1, KRCC1,
MAN1A1, VCL, KHDC4, APOC3, PTN, MYRIP, HIP1, CHSY1, DNAJC6, S100A10, TIMP4, MEX3C, PLLP, RSRC2, EFR3A, CDKN1C, RBM34, CFI, TTR, LRRFIP1, LYN, KLRC3, PCLAF, CHD9, PDE8B

Link: https://ncbi.nlm.nih.gov/gene/946
